Organism: Homo sapiens
Source: CM4AI KOLF21J CRISPRi Gene Perturbation Atlas, Harmonizome

Up-regulated genes (270):
ABCA12 ABCA4 ACTA1 ACTG2 ACTL8 ADGRF4 ADGRG1 ADPRH AGBL4 AGO2 AIRIM AJM1 AMH AMMECR1L ANGPTL7 ANKAR ANKFN1 ANKRD2 APBB1IP APPL1 ASXL1 B3GAT2 BCO2 BLNK C11orf96
C1QTNF9B CACNA2D3 CACNA2D4 CAGE1 CALML5 CAMK2B CARD11 CATSPER4 CCDC170 CCNB3 CD177 CD48 CD68 CDC20B CDCA4 CENPL CEP68 CFAP47 CFAP54 CHRDL2 CIBAR2 CIST1 CLDN18 CLDN2 CLEC18A
CLIP4 CMBL CMTM2 CNGB1 CNKSR2 CROCC2 CRTC2 CSAG3 CTDSPL CTSO CXCL13 CYP2W1 DAB1 DAND5 DAPL1 DEFB131B DENND4C DHX30 DIO1 DLX4 DNAAF19 DNAH6 EDAR EFCC1 EMILIN1
ERFL ERICH4 EXD1 F5 FAM110A FAM124A FAM131C FAM161B FAM237A FBXO17 FETUB FGD2 FGF21 FSHR FZD1 GAGE10 GALNT15 GCNT3 GCOM1 GFI1 GJA4 GLDN GNA15 GPAT3 GPAT4
GPR12 GPR155 GPR22 GPR39 GPR85 GREP1 GRID1 H2AC25 HCK HIGD1C HMGCL HSDL2 HSPB6 IARS2 IFIT1B IL31RA ITGB3 JAKMIP3 KBTBD4 KCNA5 KCND1 KCNG2 KCNJ2 KLF1 KLK14
KRT17 LAIR1 LCE7A LILRB3 LMOD2 LMX1B LRRC3 LRRC37B LRRN4CL LST1 MACO1 MAU2 MEGF9 MIER3 MINDY4B MIS18BP1 MOGAT1 MORN5 MRPS33 MS4A14 MS4A6E MTTP MYL5 NBPF14 NBPF3
NELFA NFIX NKPD1 NLRP3 NLRP5 NME5 NOTUM NOX3 NPAS4 NRGN OIT3 OR2A12 OR2A7 OR2J3 OR56A1 OR56B4 OR8D4 OS9 OXER1 P2RY6 PADI3 PAQR6 PARK7 PARP10 PBOV1
PCDHGB4 PCDHGC3 PDIA4 PECAM1 PF4V1 PGAP4 PGC PIWIL3 PKD2L1 PLCXD3 PLGLB1 PLPPR3 PODN PRKCQ PROC PROZ PRPF38B PRR4 PRSS36 PRSS8 PTGFR RAG1 RAP1GDS1 RBBP8NL RBMXL1
RGS17 RHAG RNF222 RSPH10B2 SACK1A SCN10A SDR9C7 SERBP1 SERHL2 SHF SLC22A25 SLC23A3 SLC25A45 SLC2A7 SLC36A3 SLC37A2 SLC38A8 SLC6A1 SMPD1 SMYD1 SNAI2 SOWAHD SP140 SPACA4 SPDYE9
SPMAP2L SPMIP8 SRXN1 ST18 STMND1 STX11 SULT1A4 SVOPL TAF9 TAF9B TAS2R19 TCN1 TEX29 TEX55 THEMIS TLR2 TMC3 TMEM121 TMEM161A TMEM204 TMEM40 TNFAIP3 TPSD1 TRABD TRIM10
TSKS TSPAN19 TTLL2 UHRF2 USP34 WFDC1 WFDC11 WFDC8 WNT4 XKR9 ZCCHC18 ZFAND2B ZIC1 ZMYND10 ZMYND12 ZNF132 ZNF155 ZNF441 ZNF534 ZSCAN5B

Silenced gene: AQP5
